Organism: Homo sapiens
Source: Enrichr library LINCS L1000 Chem Pert
Set type: genes differentially expressed after treatment with a drug or compound
Resource: https://clue.io/

Up-regulated or higher (40):
- AAK1 (AP2 associated kinase 1)
- ABCA5 (ATP binding cassette subfamily A member 5)
- ADARB1 (adenosine deaminase RNA specific B1)
- AK2 (adenylate kinase 2)
- ALOX5AP (arachidonate 5-lipoxygenase activating protein)
- ANAPC5 (anaphase promoting complex subunit 5)
- APOE (apolipoprotein E)
- APRT (adenine phosphoribosyltransferase)
- AQP1 (aquaporin 1 (Colton blood group))
- ARFRP1 (ARF related protein 1)
- BHMT2 (betaine--homocysteine S-methyltransferase 2)
- CA4 (carbonic anhydrase 4)
- CASP6 (caspase 6)
- CCDC85B (coiled-coil domain containing 85B)
- CDV3 (CDV3 homolog)
- COL2A1 (collagen type II alpha 1 chain)
- CRY2 (cryptochrome circadian regulator 2)
- CSH1 (chorionic somatomammotropin hormone 1)
- DDB2 (damage specific DNA binding protein 2)
- DNTTIP2 (deoxynucleotidyltransferase terminal interacting protein 2)
- DTNB (dystrobrevin beta)
- EIF4B (eukaryotic translation initiation factor 4B)
- ETF1 (eukaryotic translation termination factor 1)
- FASTKD2 (FASTK mitochondrial RNA regulator 2)
- FSHB (follicle stimulating hormone subunit beta)
- FUBP1 (far upstream element binding protein 1)
- HDAC6 (histone deacetylase 6)
- ID4 (inhibitor of DNA binding 4)
- IL6ST (interleukin 6 cytokine family signal transducer)
- KIF22 (kinesin family member 22)
- LEPR (leptin receptor)
- LILRB3 (leukocyte immunoglobulin like receptor B3)
- LINC00472 (long independently transcribed non-coding RNA 472)
- NALF2 (NALCN channel auxiliary factor 2)
- NFIL3 (nuclear factor, interleukin 3 regulated)
- NOP14-AS1 (NOP14 antisense RNA 1)
- OPLAH (5-oxoprolinase, ATP-hydrolysing)
- SEC63 (SEC63 protein translocation regulator)
- SNHG32 (small nucleolar RNA host gene 32)
- ZNF10 (zinc finger protein 10)

Down-regulated or lower (70):
CLCNKB ADAM17 CIZ1 CCL16 GRAMD1B CCL13 DAPK2 HFE ALDH9A1 CHEK1 DAPK3 PPP1CC CILP DHX9 FANCI ACOX3 COCH ALX1 C19orf53 COX7C STEAP1B ZNF492 SCRN1 BLK HABP4
DEFB1 ABHD17A GUF1 DAPK1 AMPD3 TAPBPL LRRC15 KCNH6 ATF7IP GADD45B PGGHG FOXG1 BEX4 CDKL3 CBFA2T2 ATG5 PTK2B CFB ATP6V0A1 CEP76 AVP DYRK1B DUT SPAG7 AP3D1
CALM1 L1TD1 EFNB1 IDUA EHD2 DCK ECD GNG5 ANK1 CLEC1B ALDH6A1 L1CAM GOSR2 DOCK6 GRN C5 GTF2H3 IL17RC ERAL1 ALDOA

Gene set: CPC004 HA1E 24H-na-tosyl-phe chloromethyl ketone-10.0
